ST13
Homo sapiens, Harmonizome dataset CM4AI KOLF21J CRISPRi Gene Perturbation Atlas

suppression of tumorigenicity 13 (colon carcinoma) (Hsp70 interacting protein). The protein encoded by this gene is an adaptor protein that mediates the association of the heat shock proteins HSP70 and HSP90. This protein has been shown to be involved in the assembly process of glucocorticoid receptor, which requires the assistance of multiple molecular chaperones. The expression of this gene is reported to be downregulated in colorectal carcinoma tissue suggesting that it is a candidate tumor suppressor gene. Alternative splicing results in multiple transcript variants encoding different isoforms. [provided by RefSeq, Jun 2013] (NCBI Entrez Gene Database, 6767)

Set type: gene perturbation
Association: gene-gene perturbation associations by differential expression of gene A following perturbation of gene B
Measurement: gene expression by RNA-seq

Increased expression (382):
PCDH7, SLC25A34, GPC3, PAX6, ZFHX4, PAX5, CFAP54, MUC15, GDA, VWA3B, CLIP4, SAMD11, NPNT, OR52H1, ABCA9, HAPLN2, GPR183, GJB1, LHX2, VAV1, AQP1, GREM1, SPAM1, PEAR1, LIPH,
KLHL1, DCST1, DIPK1C, C11orf42, NR2F2, UTS2R, SLC30A2, PRTG, TNFSF15, PLXNB3, DPEP2, RSPO3, TKTL1, CYP4A11, OR10A2, ZBTB42, CCL5, SIRPB2, LYVE1, SIGLEC5, TUBB8, SPRR1B, RAPSN, CLCF1, TLDC2,
KRTAP4-1, SOST, OR5A2, DBH, CD226, C5orf46, CLNK, UNC13C, AMDHD1, SDSL, TTC34, LOC102724877, ABCA4, LCN12, GLRA3, CD68, NEUROG2, C8orf76, CRYGN, OR9H1, MYO1G, CPLX1, GRP, SP5, HMX3,
OIT3, ADRA1B, SSTR1, DRC5, ST6GALNAC1, HBG2, MGAT4D, DUSP9, KRT80, SLC2A3, C1QTNF9B, ABCC12, ASB9, FOXC1, SPATS1, RTL1, AVPR1A, TMOD4, DEFB108B, PNMA6F, IRF2-DT, MAP3K4-AS1, CIMAP1B, CD8B2, GREP1,
H3C14, LHFPL7, DEFB131B, DUSP29, PMIS2, IRAG2, SPATA25, TBX10, LIPK, ELAVL4, FOLR1, LRRD1, FAM180A, WDR87, DNASE2B, ROBO4, DUXB, NPPC, NANOS2, EPPIN, CCDC17, SERTAD4, NXPE1, C15orf62, WNT9B,
SASH3, SBSN, CCR7, OR2L2, KLRF1, GZMM, ADGRG1, TLR4, ZIC4, THPO, GPR151, PCDHGB5, POU2AF1, ENTPD3, CASS4, KCNC2, PCDHGA7, CRHR1, TSPAN32, KISS1, SLC22A24, FBXL22, ELANE, RELN, FSHR,
CHRNA1, IL36R, PKDREJ, TP53AIP1, CTF1, VAX2, MRLN, CNTF, ERICH3, DKK4, AQP7, CXCR4, MORC1, S100Z, CLEC7A, C2orf66, PMP2, ITGAM, NLRP14, FCRLB, DLX3, PENK, LHX9, PLCD4, GCGR,
MYLK2, CASQ1, FGF10, NPY2R, APOL1, EVI2A, TRIML1, C7orf33, SP100, CAPSL, PTHLH, LY96, SLCO2B1, PCDHGA4, DDX4, EPX, SOX11, SIX6, MPZ, THEM6, FGF3, TRIM68, TRIM8, DLX5, LINC02798,
RNF228, SIX3, CDH6, LGI1, PCDH9, LIX1, CEMIP2, DPP10, ZNF521, ENC1, ZNF503, EPHA4, C14orf39, CEP112, FZD5, MASP1, JAG2, ARL4C, FOSB, PDCD4, CGN, MYO3B, PDZRN4, BTG1, CADM1,
ERP27, ATP2B1, SHROOM3, WNT7B, IKZF2, WSB1, PITX2, ARID3A, CFLAR, PTCHD4, FAM186B, SDK2, FOXG1, FBN2, VAX1, ATP2B4, YAP1, HAPLN1, MAML3, CNTN5, DCUN1D4, MAFB, SOX5, GUCY1A1, HSD17B1,
SDS, WAS, SH3BGR, GPR34, CPN1, ID4, FRZB, ANK2, ANTKMT, SRCIN1, ZIC1, GLDN, BRAF, ROR2, UBE3D, IL17RD, TRPM8, SGO1, PIN4, EPHA7, RTEL1, U2SURP, SEZ6L, DLK1, ERAP1,
PDE12, FAM234B, FST, HSD11B1L, DOP1A, KIF11, ELF5, RWDD4, VN1R1, DNAH5, WSB2, KAT6A, TNFRSF19, ZFPM2, SMIM8, COG6, PAMR1, ENO4, NAV3, TBC1D9, SAT1, TAB2, FBXL4, TDP1, RAB40A,
AUTS2, FEZF1, FBXW9, ADGRL2, SEMA6D, PHIP, GAD1, CCDC40, DMRTA1, SELENOP, NFAT5, EVC2, GREB1L, ZDHHC20, PACRG, SLC47A1, SLC35F1, CCDC186, MAP2, TENM3, TNK1, CUX1, MEIS3, SMOC1, PALLD,
TAFA2, SMIM10L2B, SRSF12, GRB10, ST6GALNAC5, ARHGAP27, GRIA1, SLITRK3, GIPC2, MAGEH1, GGT7, SLC41A1, MAP4K4, TPBG, YAF2, HMGN5, IGFBP5, LRP2, SELENBP1, GLI3, GLMN, PLEKHA8, ADAMTS6, PAN3, RAX,
ZNF81, TTC3, CYB5R4, NAV1, ZCCHC18, USH2A, PHACTR2, PAIP2, PAX3, VAMP1, CNIH1, ACOX3, NDFIP1, HPSE2, CENPF, GPM6A, PCDH11X, MECOM, CAPN6, FGF8, WWOX, PRKACB, CCDC33, ID1, E2F7,
PAN2, USP34, FAM53B, MN1, CMTM4, SVIL, C6orf141

Decreased expression (170):
TENT5C, RAD51AP2, RASL11A, PEX12, PCDHA6, DYDC1, EFCAB9, RUNX3, ZNF324B, TBC1D10C, RMND5B, NIPAL4, CLK3, RAB9B, BMP2, MSANTD1, SPMAP1, GUCY2F, CD274, TNFRSF18, GRAPL, GPR78, CYP2J2, PROKR1, FAM24B,
CYP2C8, TEKT2, CBLIF, CTXN2, SPACDR, TNNI1, HLA-DOB, VSTM1, ARHGEF15, CYP2A13, RGCC, LOC122539214, CA9, BRINP3, CXCL13, ZNF835, FAM221B, SYPL2, AIG1, ZNF775, HS3ST2, CACNG5, ELAVL2, MAP7D2, CYB561D2,
CCT3, CSMD2, SNAPIN, ADAMTS5, RPS16, DHRS4, PRKCD, NYAP1, NPY, EIF1, TRIAP1, GART, PWWP2A, NBAS, NUP88, MRPL17, CAPZB, PTMA, CHD8, PODXL, STARD5, IQSEC2, RPL12, JMY, RPL15,
DPYSL2, ATP5MK, RBPMS, SH3RF3, RDH16, CHP2, LOC124902694, ST13, MYH11, PMAIP1, SLC4A1AP, FES, MRPL16, OR2A14, MKX, HERC5, TMSB15C, NIBAN3, HSP90AB1, FLT4, JRKL, POLE, DLG2, TMED2, HJV,
MMP19, NRG2, FAU, COL26A1, PARP1, PCNX2, EIF5A, METAP1, TMEM201, RPLP0, VHL, PDLIM2, PHB2, SPATS2L, THY1, PTCD3, ZNF425, VASH2, ASPHD1, RPL14, SUV39H2, MRPS12, SPTSSB, PPP2R5C, TANGO2,
RDX, RTF1, SLC15A2, CFAP58, CKS1B, ABHD14B, CYB5D2, RPS29, TSPO, UQCRH, KCNQ3, AP1S2, POLE4, MAPT, NANOGP8, PNPLA7, MRPS7, NXPH1, NDC1, TLCD3A, GCH1, NUCLEOLIN, MPV17, PCSK2, LTN1,
BAMBI, GOLGA6L9, USP19, SAE1, POU5F1, SLC1A5, OSBPL5, TBCB, CCT2, SULT1C2, GMCL1, CHRNA5, PCNA, GDE1, RPS19, ATP2B2, PTGES3L, TSN, PPP1R14B, TMEM147
